Set: CPC002 VCAP 6H-medrysone-10.0
Species: Homo sapiens
Database: Enrichr library LINCS L1000 Chem Pert
Set type: genes differentially expressed after treatment with a drug or compound
Resource: https://clue.io/

Up-regulated or higher (38):
AAGAB, AMDHD2, ANKRA2, ATF7IP, BCAR3, BRD3OS, BTD, CAPRIN1, CCDC144A, CDKN2A, CILP, CTSS, EPS8L1, FAM224A, HAVCR1, INHBE, IQCH, KAT7, KCTD14, KHDRBS3, MAP4K5, MARS1, NEU2, NPRL3, NRP1,
PIN1P1, PLCE1, PLS1, PNOC, PPID, PPP1R9A, PRY, PTPN13, SORBS3, SRCAP, STUM, WWC2, ZFAND5

Down-regulated or lower (35):
CORO1A, EHMT1, NUP93, FEZ2, AUP1, UBE2L6, HCG4B, AKT1, AKR1C1, RBM6, CALU, ATP9A, BNIP3, KAT8, ANK1, TPD52L2, BSPRY, DNAJC24, AOX1, CAPG, KIR3DL1, CROCC, MICALL1, CDKN2D, SMNDC1,
CCL5, JADE2, DDX17, ENDOU, SKIC2, INPP4B, HMGCR, CCDC106, GART, RBM15B
